Gene list: alverine-1426
Species: Homo sapiens
Database: Harmonizome dataset CMAP Signatures of Differentially Expressed Genes for Small Molecules
Set type: small molecule perturbation
Association: gene-small molecule associations by differential expression of gene following small molecule perturbation
Measurement: gene expression by microarray

Increased expression (98):
ABTB2, ANKRD12, AP1G2, APOC1, ARHGAP10, ARHGAP11A, ARHGEF11, ARID5A, ARRB2, ATAD2B, ATP8B2, BAX, BICDL1, BUB3, C1QTNF1, CAV3, CBY1, CCHCR1, CD47, CIITA, CLCN6, CRYAB, DAAM2, DHTKD1, DLG1,
DUSP3, DUSP8, E2F1, F11R, FAIM2, FBXO42, FMO4, GJC2, GPRIN2, GSK3A, IDUA, IFIT3, IFT56, IGF2BP3, IL27RA, INCENP, KIFC1, KRT2, LAIR2, LILRB2, LIMD1, LY6E, MAML3, MAPKBP1, MDC1,
MED18, MEF2D, MGC2889, MKS1, MRNIP, MT3, N4BP1, NHEJ1, NOTCH2, PDK3, PIP5K1A, PLEC, PLEK2, PLLP, PLPPR3, POLG, PPP1R10, PPP1R16B, PPP5C, PRDM14, PRKAR2A, QTRT1, RAPGEF2, RASGRP2, RUNDC3A,
SASH1, SCD, SEMA4F, SLC11A1, SLC22A7, SLC66A1, SP140L, SPPL2B, SPRY4, STAM2, STAT4, STK16, SUZ12P1, TASOR, TEAD4, TRA, TRAK2, TREX1, TUBB3, VARS1, ZNF473, ZNF609, ZNRD2

Decreased expression (99):
PPP2R5E, PAK1IP1, PIK3C2B, TRPC4AP, DIXDC1, PSMC4, XBP1, RBM7, RUVBL1, ZEB2, STIM1, ZBTB48, INPPL1, DTWD1, PARG, TMEM267, TULP4, RPS14P3, RP2, PAFAH1B3, BCL7C, AP1B1, ASAP1, ARGLU1, BCL10,
NEMF, CHORDC1, TMA16, SDHAF3, DLEU2, TTBK2, ACSL4, DIP2A, MAGT1, SCML2, DDX46, CRY1, TMEM123, RPRD2, MAD2L1, EPM2AIP1, MACIR, MGAM, CTR9, SNX15, ZNF140, PRPF39, CWF19L1, PAQR3, ERBIN,
MAP1S, ACO1, QTRT2, ATXN2, ABHD3, SLC25A44, SH3GL1, DPP3, GJD2, CBLL1, TMEM38B, FUBP3, TMEM127, BRIX1, CD302, PLCD1, DERL2, UBXN6, IL10RB, NAA50, ACAP2, PRELID3B, MNS1, MTERF3, FANCF,
ATP8B1, ASB8, SRBD1, UNG, MORC3, ZNF267, DMXL1, CDK8, CLDN15, BEX1, HIVEP1, AZI2, C1GALT1, SUN2, MTMR6, MLPH, CCDC91, FAF1, GMPPB, RPRD1A, NIP7, TSPYL1, DYNC1LI1, C1D
